# CPC019 VCAP 24H-BRD-K88278225-10.0

Organism: Homo sapiens
Source: Enrichr library LINCS L1000 Chem Pert
Set type: genes differentially expressed after treatment with a drug or compound
Resource: https://clue.io/

Up-regulated or higher (64):
- AHCYL2 (adenosylhomocysteinase like 2)
- AKT1 (AKT serine/threonine kinase 1)
- ALMS1 (ALMS1 centrosome and basal body associated protein)
- AP3S2 (adaptor related protein complex 3 subunit sigma 2)
- ARHGAP22 (Rho GTPase activating protein 22)
- ARID5B (AT-rich interaction domain 5B)
- BAIAP3 (BAI1 associated protein 3)
- BEST2 (bestrophin 2)
- BMP15 (bone morphogenetic protein 15)
- CACNA1I (calcium voltage-gated channel subunit alpha1 I)
- CAPRIN1 (cell cycle associated protein 1)
- CCDC144A (coiled-coil domain containing 144A)
- CD80 (CD80 molecule)
- CDKL3 (cyclin dependent kinase like 3)
- CDV3 (CDV3 homolog)
- CEP104 (centrosomal protein 104)
- CIB2 (calcium and integrin binding family member 2)
- COPZ2 (coat protein complex I subunit zeta 2)
- CRYGA (crystallin gamma A)
- CRYGB (crystallin gamma B)
- CRYGC (crystallin gamma C)
- DTNA (dystrobrevin alpha)
- ENTREP3 (endosomal transmembrane epsin interactor 3)
- ESR1 (estrogen receptor 1)
- FAM50A (family with sequence similarity 50 member A)
- GRB7 (growth factor receptor bound protein 7)
- GRIK1 (glutamate ionotropic receptor kainate type subunit 1)
- HAVCR1 (hepatitis A virus cellular receptor 1)
- IDH3A (isocitrate dehydrogenase (NAD(+)) 3 catalytic subunit alpha)
- IQGAP1 (IQ motif containing GTPase activating protein 1)
- ITFG2 (integrin alpha FG-GAP repeat containing 2)
- ITGA8 (integrin subunit alpha 8)
- ITIH3 (inter-alpha-trypsin inhibitor heavy chain 3)
- JMJD7 (jumonji domain containing 7)
- KAT7 (lysine acetyltransferase 7)
- KBTBD11 (kelch repeat and BTB domain containing 11)
- KHDRBS3 (KH RNA binding domain containing, signal transduction associated 3)
- LGR5 (leucine rich repeat containing G protein-coupled receptor 5)
- MAN2B1 (mannosidase alpha class 2B member 1)
- NPR2 (natriuretic peptide receptor 2)
- NPRL3 (NPR3 like, GATOR1 complex subunit)
- NUBP2 (NUBP iron-sulfur cluster assembly factor 2, cytosolic)
- ODAD2 (outer dynein arm docking complex subunit 2)
- P2RY14 (purinergic receptor P2Y14)
- P2RY2 (purinergic receptor P2Y2)
- PLS1 (plastin 1)
- PPP2R5D (protein phosphatase 2 regulatory subunit B'delta)
- PRKG1 (protein kinase cGMP-dependent 1)
- PRR5 (proline rich 5)
- PRX (periaxin)
- PRY (PTPN13 like Y-linked)
- RABGAP1 (RAB GTPase activating protein 1)
- RBCK1 (RANBP2-type and C3HC4-type zinc finger containing 1)
- RNASEH2A (ribonuclease H2 subunit A)
- SOD2 (superoxide dismutase 2)
- SPINK2 (serine peptidase inhibitor Kazal type 2)
- SRC (SRC proto-oncogene, non-receptor tyrosine kinase)
- TDRD3 (tudor domain containing 3)
- TPI1 (triosephosphate isomerase 1)
- WSB1 (WD repeat and SOCS box containing 1)
- ZWILCH (zwilch kinetochore protein)
- ZWINT (ZW10 interacting kinetochore protein)
- ZXDB (zinc finger X-linked duplicated B)
- ZXDC (ZXD family zinc finger C)

Down-regulated or lower (59):
DYRK2, TAF4, FAM120A, DIAPH2-AS1, CTSD, ADSS2, RECK, ASGR2, MBNL2, POLD4, GART, ADAMTS9, OXA1L, BOLA1, ARHGAP15, APOOL, NOSIP, CTNNA1, APOD, AVEN, EIF4A1, HLA-DRA, ASH1L, CDHR1, CASP3,
NR2F6, DPT, ANKRA2, YJU2, BRD3OS, ALX3, LAMB4, HOXD10, RETREG2, TCEA2, DGCR6L, TSPAN4, APOC4, DSP, ADCY9, AASDHPPT, CD300A, TOX4, DCAF8, PLEKHJ1, ATP2B2, CMAS, RAB27A, ABCF3, CSTF1,
ARSD, DPYD, BRCA2, EXTL1, CTTN, ALDOA, TIMM17B, BLCAP, NALF2
